Gene set: AE-36-JB67_1uM
Species: Homo sapiens
Database: Harmonizome dataset NIBR DRUG-seq U2OS MoA Box Gene Expression Profiles
Description: Dose=1uM, protein kinase inhibitor H89, Voltage-Gated K(V) Channel Blockers;Protein Kinase B (PKB/Akt) Inhibitors;cAMP-Dependent Protein Kinase (PKA) Inhibitors targeting PRKACA, PRKACB, PRKACG (Novartis, 449241)
Link: https://pubchem.ncbi.nlm.nih.gov/compound/449241
Set type: drug perturbation
Association: gene-drug perturbation associations by differential expression of gene following drug perturbation
Measurement: gene expression by RNA-seq

Increased expression (5):
- MYL6 (myosin light chain 6)
- MYL2 (myosin light chain 2)
- DAD1 (defender against cell death 1)
- RPL11 (ribosomal protein L11)
- IFI27L2 (interferon alpha inducible protein 27 like 2)

Decreased expression (2):
TMED9, ORC3
